Organism: Homo sapiens
Source: Harmonizome dataset Tahoe Therapeutics Tahoe 100M Perturbation Atlas
Set type: drug perturbation
Association: gene-drug perturbation associations by differential expression of gene following drug perturbation
Measurement: gene expression by RNA-seq

Increased expression (100):
HSP90AB1, STAT1, VMP1, PDLIM5, GBE1, VEGFA, DTNA, GRB10, HMGCS1, CEP250, LUC7L3, ITCH, NDRG1, BNIP3L, KMT2E, TMEM165, SMG1, MCL1, SCFD1, UBA6, CCNL1, SET, ZNF292, PNN, HNRNPC,
KTN1, PLSCR2, SP100, FHIP1A, ACSS2, USP53, IFI6, ANLN, P4HA1, KIF16B, EIF2AK2, PRELID2, NRIP1, ESYT2, AHCTF1, UNC13B, MYO1B, HSP90B1, CREB5, PLSCR1, CCNY, ITPR1, USO1, ASPM, MCU,
YAP1, LARGE1, DSPP, YEATS2, AFF1, RAD51B, PIAS2, RABGEF1, ZSWIM6, RPS6KA3, DHX15, CTNNA1, NPM1, ZNF395, TOP2A, TPM3, SRP54, UQCC1, FAM13A, BBX, TSC22D2, NCAPG2, SETD5, TOP6BL, ADAR,
ATAD2, FNIP1, CD24, PPME1, FXR1, TPD52, ECT2, SAMD4A, ZNF148, PDXDC1, DDX60, MACF1, RPL21, ST8SIA6, LRPPRC, PARP9, TAB3, ZBTB20, PDIA5, PANK3, ZNF207, FAM219A, NUP58, ATP13A3, EEF1A1

Decreased expression (100):
RPL19 ERBB2 LASP1 YWHAB ZMYND8 ACACA CDK12 RPL23 CCND1 CATSPERB THSD4 HSPA5 FTH1 ASPH ACTG1 TRPS1 RARRES1 ABCC3 AHNAK GAPDH SCD TMSB10 CALM1 ST3GAL1 CCNI
MLLT6 PSMD3 CYP1B1 SERPINB3 TPT1 SERPINB4 TC2N MARCKS SMYD3 GRB7 PABPC1 RIMS2 NEDD4L ANXA2 SLC38A1 ZNF217 PIK3R3 DDX5 GDPD1 NCOA6 NUCKS1 SDC4 ITGA3 IER3 PTMA
NCOA7 ZFAND3 S100A9 RPL35A MYL12B S100A8 SEPTIN9 GNAS IL1RAPL2 TMC5 RRBP1 KRT19 TMSB4X SLC7A2 LOC102724023 LMNA KRT18 SMIM14 HDLBP PGK1 CEMIP CADPS2 PRRC2C RNF19A STAU1
SRCIN1 KRT7 HIF1A NTN4 TP53INP2 DDX17 PTPRK DUSP4 RPLP1 CELF1 ATP1B1 YPEL2 LMAN1 FAT1 ITGB6 MBD4 ACTN4 RPL8 ITFG1 CUX1 LOC112694756 NIBAN2 CTNND1 SEMA3C FADS2

Set: Loperamide (hydrochloride)_BT-474
Loperamide (hydrochloride) perturbation in BT-474 cell line (Tahoe Therapeutics)
